# GSE239651 1 V 5 ISPINESIB HUMAN

Organism: Homo sapiens
Source: Enrichr library RummaGEO DrugPerturbations 2025
Set type: genes differentially expressed after treatment with a drug or compound
Resource: https://rummageo.com/

Up-regulated or higher (41):
RAB22A GRAMD1A MRPL53 HSPA6 ATP1B3 ANK3 ARX SCD PPIA FXR1 C1QC NPRL2 USP8 SCN3A IL1RAPL1 TNFSF13B MUSTN1 ZNF121 PHACTR3 NAP1L1 GOLGA6L4 NACA MYO9A SHMT2 CHL1
RAD23B DPEP2 CD82 EIF4ENIF1 B3GAT3 PCDHGA10 TIMM22 PTEN IGHMBP2 MARCHF6 DCBLD1 GAPDH WDR7 ACTN1 CTNND2 COL27A1

Down-regulated or lower (19):
CKB, MT2A, GRB14, TBL1XR1, RPLP1, KANTR, PTPRS, ADGRE2, RBPJ, BCDIN3D, RPL21, ZC3HAV1, RPS23, RPS12, RPS6, RWDD1, TBC1D4, THY1, IDH2

Study: GSE239651
